Organism: Homo sapiens
Source: Harmonizome dataset Tahoe Therapeutics Tahoe 100M Perturbation Atlas
Set type: drug perturbation
Association: gene-drug perturbation associations by differential expression of gene following drug perturbation
Measurement: gene expression by RNA-seq

Increased expression (36):
GAPDH, NDRG1, LDHA, EEF2, ENO1, SPTBN1, TMSB10, P4HB, HSP90AB1, P4HA1, RPL35A, HSP90B1, RPS8, PTMA, ANXA2, RUNX1, VCL, MACF1, EXT1, RPS12, TTC3, LMO7, TXNRD1, PGK1, HMGA1,
AKAP12, MCL1, ANO6, FAT1, FNDC3B, ROBO2, PRKCA, ATXN1, HSP90AA1, VIM, NFAT5

Decreased expression (40):
- PDE4D (phosphodiesterase 4D)
- PLCB1 (phospholipase C beta 1)
- ZC3HAV1 (zinc finger CCCH-type containing, antiviral 1)
- PDE3A (phosphodiesterase 3A)
- PARD3 (par-3 family cell polarity regulator)
- PDLIM5 (PDZ and LIM domain 5)
- PSD3 (pleckstrin and Sec7 domain containing 3)
- THSD4 (thrombospondin type 1 domain containing 4)
- KMT2C (lysine methyltransferase 2C)
- CDH13 (cadherin 13)
- HNRNPU (heterogeneous nuclear ribonucleoprotein U)
- PDE10A (phosphodiesterase 10A)
- APP (amyloid beta precursor protein)
- RORA (RAR related orphan receptor A)
- SRGAP1 (SLIT-ROBO Rho GTPase activating protein 1)
- TCF12 (transcription factor 12)
- DOCK4 (dedicator of cytokinesis 4)
- FNDC3A (fibronectin type III domain containing 3A)
- GRB10 (growth factor receptor bound protein 10)
- CD55 (CD55 molecule (Cromer blood group))
- PTPRM (protein tyrosine phosphatase receptor type M)
- EFNA5 (ephrin A5)
- SAMD4A (sterile alpha motif domain containing 4A)
- FN1 (fibronectin 1)
- SETD5 (SET domain containing 5)
- ASPH (aspartate beta-hydroxylase)
- SMYD3 (SET and MYND domain containing 3)
- MYO1E (myosin IE)
- BBX (BBX high mobility group box domain containing)
- ROBO1 (roundabout guidance receptor 1)
- EGFR (epidermal growth factor receptor)
- IMMP2L (inner mitochondrial membrane peptidase subunit 2)
- PITPNC1 (phosphatidylinositol transfer protein cytoplasmic 1)
- NKD1 (NKD inhibitor of Wnt signaling pathway 1)
- TAX1BP1 (Tax1 binding protein 1)
- DST (dystonin)
- GPC6 (glypican 6)
- SLTM (SAFB like transcription modulator)
- AGAP1 (ArfGAP with GTPase domain, ankyrin repeat and PH domain 1)
- PRRC2C (proline rich coiled-coil 2C)

Gene list: Erdafitinib _NCI-H596
Erdafitinib perturbation in NCI-H596 cell line (Tahoe Therapeutics)
